# AD-88-WG84_0.01uM

Organism: Homo sapiens
Source: Harmonizome dataset NIBR DRUG-seq U2OS MoA Box Gene Expression Profiles
Set type: drug perturbation
Association: gene-drug perturbation associations by differential expression of gene following drug perturbation
Measurement: gene expression by RNA-seq

Dose=0.01uM, 2-Bromo-N-(3-butyramidophenyl)benzamide, PAR-1 antagonist targeting F2R (Novartis, 1048267)

Increased expression (8):
- RPL41 (ribosomal protein L41)
- PPDPF (pancreatic progenitor cell differentiation and proliferation factor)
- NDUFA11 (NADH:ubiquinone oxidoreductase subunit A11)
- CDC20 (cell division cycle 20)
- PPY (pancreatic polypeptide)
- PSMB3 (proteasome 20S subunit beta 3)
- NME1 (NME/NM23 nucleoside diphosphate kinase 1)
- FBXW5 (F-box and WD repeat domain containing 5)

Decreased expression (25):
- TMEM255B (transmembrane protein 255B)
- FBXO7 (F-box protein 7)
- PHLDB2 (pleckstrin homology like domain family B member 2)
- DPP7 (dipeptidyl peptidase 7)
- TLNRD1 (talin rod domain containing 1)
- SPATS2L (spermatogenesis associated serine rich 2 like)
- CSNK2A2 (casein kinase 2 alpha 2)
- ADNP (activity dependent neuroprotector homeobox)
- KLHL36 (kelch like family member 36)
- TBC1D7 (TBC1 domain family member 7)
- SART1 (spliceosome associated factor 1, recruiter of U4/U6.U5 tri-snRNP)
- DHRS2 (dehydrogenase/reductase 2)
- SHKBP1 (SH3KBP1 binding protein 1)
- FAHD1 (FAH domain containing oxaloacetate decarboxylase 1)
- ATP6AP2 (ATPase H+ transporting accessory protein 2)
- MRTFA (myocardin related transcription factor A)
- UBAP2 (ubiquitin associated protein 2)
- ERH (ERH mRNA splicing and mitosis factor)
- EED (embryonic ectoderm development)
- CCAR2 (cell cycle and apoptosis regulator 2)
- SMYD2 (SET and MYND domain containing 2)
- SH3GL1 (SH3 domain containing GRB2 like 1, endophilin A2)
- PRR14L (proline rich 14 like)
- ARMC10 (armadillo repeat containing 10)
- IER2 (immediate early response 2)

Link: https://pubchem.ncbi.nlm.nih.gov/compound/1048267
